Gene list: CPD003 MCF7 24H-saquinavir mesylate-10.0
Species: Homo sapiens
Database: Enrichr library LINCS L1000 Chem Pert
Set type: genes differentially expressed after treatment with a drug or compound
Resource: https://clue.io/

Up-regulated or higher (49):
- PPIA (peptidylprolyl isomerase A)
- IL16 (interleukin 16)
- NCR3 (natural cytotoxicity triggering receptor 3)
- ZNF148 (zinc finger protein 148)
- NPEPL1 (aminopeptidase like 1)
- NEMP1 (nuclear envelope integral membrane protein 1)
- LOC100508797
- GMFB (glia maturation factor beta)
- RPA1 (replication protein A1)
- PPFIBP1 (PPFIB scaffold protein 1)
- TALDO1 (transaldolase 1)
- BRD3OS (BRD3 opposite strand)
- RREB1 (ras responsive element binding protein 1)
- MT1G (metallothionein 1G)
- DTL (denticleless E3 ubiquitin protein ligase adapter)
- ANGPT2 (angiopoietin 2)
- TANC2 (tetratricopeptide repeat, ankyrin repeat and coiled-coil containing 2)
- MEIS3P1 (Meis homeobox 3 pseudogene 1)
- SOX11 (SRY-box transcription factor 11)
- ADH5 (alcohol dehydrogenase 5 (class III), chi polypeptide)
- CEBPZ (CCAAT enhancer binding protein zeta)
- WSB2 (WD repeat and SOCS box containing 2)
- WNT7A (Wnt family member 7A)
- LIMK2 (LIM domain kinase 2)
- GRIK1 (glutamate ionotropic receptor kainate type subunit 1)
- POLR2I (RNA polymerase II subunit I)
- DBI (diazepam binding inhibitor, acyl-CoA binding protein)
- GTPBP8 (GTP binding protein 8)
- KHDRBS3 (KH RNA binding domain containing, signal transduction associated 3)
- TCP11L1 (t-complex 11 like 1)
- CHAC1 (ChaC glutathione specific gamma-glutamylcyclotransferase 1)
- CTSB (cathepsin B)
- NCR1 (natural cytotoxicity triggering receptor 1)
- COPZ1 (coat protein complex I subunit zeta 1)
- ARHGDIA (Rho GDP dissociation inhibitor alpha)
- MTMR7 (myotubularin related protein 7)
- INTS9 (integrator complex subunit 9)
- HBB (hemoglobin subunit beta)
- DNMT1 (DNA methyltransferase 1)
- MAP2K2 (mitogen-activated protein kinase kinase 2)
- PKLR (pyruvate kinase L/R)
- ENTREP3 (endosomal transmembrane epsin interactor 3)
- KAT7 (lysine acetyltransferase 7)
- ASCC3 (activating signal cointegrator 1 complex subunit 3)
- REEP4 (receptor accessory protein 4)
- PRY (PTPN13 like Y-linked)
- L1CAM (L1 cell adhesion molecule)
- NBR1 (NBR1 autophagy cargo receptor)
- HUS1 (HUS1 checkpoint clamp component)

Down-regulated or lower (9):
ADCY2, APC2, APOC4, ASGR2, CALM1, CCDC33, CIB2, ESRRA, GNAT1
